# Resveratrol_CHP-212

Organism: Homo sapiens
Source: Harmonizome dataset Tahoe Therapeutics Tahoe 100M Perturbation Atlas
Set type: drug perturbation
Association: gene-drug perturbation associations by differential expression of gene following drug perturbation
Measurement: gene expression by RNA-seq

Resveratrol perturbation in CHP-212 cell line (Tahoe Therapeutics)

Increased expression (100):
- EXT1 (exostosin glycosyltransferase 1)
- TRIO (trio Rho guanine nucleotide exchange factor)
- LSAMP (limbic system associated membrane protein)
- CEMIP (cell migration inducing hyaluronidase 1)
- FRMD4A (FERM domain containing 4A)
- PCBP2 (poly(rC) binding protein 2)
- LRFN5 (leucine rich repeat and fibronectin type III domain containing 5)
- NALF1 (NALCN channel auxiliary factor 1)
- FNDC3B (fibronectin type III domain containing 3B)
- PRKCA (protein kinase C alpha)
- ANTXR1 (ANTXR cell adhesion molecule 1)
- VCL (vinculin)
- LRBA (LPS responsive beige-like anchor protein)
- GPC5 (glypican 5)
- CRH (corticotropin releasing hormone)
- PALM2AKAP2 (PALM2 and AKAP2 fusion)
- AUTS2 (activator of transcription and developmental regulator AUTS2)
- LGR5 (leucine rich repeat containing G protein-coupled receptor 5)
- MBD5 (methyl-CpG binding domain protein 5)
- ZBTB20 (zinc finger and BTB domain containing 20)
- SSBP3 (single stranded DNA binding protein 3)
- RASSF8 (Ras association domain family member 8)
- GBE1 (1,4-alpha-glucan branching enzyme 1)
- ADARB1 (adenosine deaminase RNA specific B1)
- IGF1R (insulin like growth factor 1 receptor)
- LINGO2 (leucine rich repeat and Ig domain containing 2)
- COL4A5 (collagen type IV alpha 5 chain)
- KDM4C (lysine demethylase 4C)
- TIMP3 (TIMP metallopeptidase inhibitor 3)
- NRG1 (neuregulin 1)
- GMDS (GDP-mannose 4,6-dehydratase)
- PTPRM (protein tyrosine phosphatase receptor type M)
- PTEN (phosphatase and tensin homolog)
- CSNK1A1 (casein kinase 1 alpha 1)
- PLPP1 (phospholipid phosphatase 1)
- TBC1D22A (TBC1 domain family member 22A)
- AKT3 (AKT serine/threonine kinase 3)
- DNM3 (dynamin 3)
- BMPR2 (bone morphogenetic protein receptor type 2)
- BCAS3 (BCAS3 microtubule associated cell migration factor)
- PBX1 (PBX homeobox 1)
- MEIS2 (Meis homeobox 2)
- DACH2 (dachshund family transcription factor 2)
- CDC42BPA (CDC42 binding protein kinase alpha)
- CAMK1D (calcium/calmodulin dependent protein kinase ID)
- PRKAR1A (protein kinase cAMP-dependent type I regulatory subunit alpha)
- GLCCI1 (glucocorticoid induced 1)
- AOPEP (aminopeptidase O (putative))
- PRKG1 (protein kinase cGMP-dependent 1)
- GLS2 (glutaminase 2)
- PITPNC1 (phosphatidylinositol transfer protein cytoplasmic 1)
- SAMD4A (sterile alpha motif domain containing 4A)
- PLEKHA5 (pleckstrin homology domain containing A5)
- ARID1B (AT-rich interaction domain 1B)
- KCNT2 (potassium sodium-activated channel subfamily T member 2)
- HNRNPC (heterogeneous nuclear ribonucleoprotein C)
- SBF2 (SET binding factor 2)
- CHD9 (chromodomain helicase DNA binding protein 9)
- ACBD6 (acyl-CoA binding domain containing 6)
- UTY (ubiquitously transcribed tetratricopeptide repeat containing, Y-linked)
- AK1 (adenylate kinase 1)
- ST6GALNAC3 (ST6 N-acetylgalactosaminide alpha-2,6-sialyltransferase 3)
- CLTC (clathrin heavy chain)
- PTPRE (protein tyrosine phosphatase receptor type E)
- RBMS1 (RNA binding motif single stranded interacting protein 1)
- TBC1D5 (TBC1 domain family member 5)
- EPC2 (enhancer of polycomb 2)
- CDKAL1 (CDKAL1 threonylcarbamoyladenosine tRNA methylthiotransferase)
- PHF3 (PHD finger protein 3)
- RABGAP1L (RAB GTPase activating protein 1 like)
- PSD3 (pleckstrin and Sec7 domain containing 3)
- ASAP1 (ArfGAP with SH3 domain, ankyrin repeat and PH domain 1)
- TRPS1 (transcriptional repressor GATA binding 1)
- PLOD2 (procollagen-lysine,2-oxoglutarate 5-dioxygenase 2)
- CEMIP2 (cell migration inducing hyaluronidase 2)
- ERC1 (ELKS/RAB6-interacting/CAST family member 1)
- USP34 (ubiquitin specific peptidase 34)
- SENP6 (SUMO specific peptidase 6)
- FNDC3A (fibronectin type III domain containing 3A)
- HERC4 (HECT and RLD domain containing E3 ubiquitin protein ligase 4)
- IGF2BP2 (insulin like growth factor 2 mRNA binding protein 2)
- TIMP2 (TIMP metallopeptidase inhibitor 2)
- CANX (calnexin)
- PDE4D (phosphodiesterase 4D)
- METTL15 (methyltransferase 15, mitochondrial 12S rRNA N4-cytidine)
- CDH10 (cadherin 10)
- SDK1 (sidekick cell adhesion molecule 1)
- HNRNPU (heterogeneous nuclear ribonucleoprotein U)
- EIF4B (eukaryotic translation initiation factor 4B)
- WDFY3 (WD repeat and FYVE domain containing 3)
- SMARCA1 (SNF2 related chromatin remodeling ATPase 1)
- FHIT (fragile histidine triad diadenosine triphosphatase)
- ARHGAP9 (Rho GTPase activating protein 9)
- TCF7L2 (transcription factor 7 like 2)
- TRPA1 (transient receptor potential cation channel subfamily A member 1)
- RBM33 (RNA binding motif protein 33)
- CADM1 (cell adhesion molecule 1)
- IMMP2L (inner mitochondrial membrane peptidase subunit 2)
- DCBLD2 (discoidin, CUB and LCCL domain containing 2)
- RUNX1T1 (RUNX1 partner transcriptional co-repressor 1)

Decreased expression (100):
- IGF2 (insulin like growth factor 2)
- GAPDH (glyceraldehyde-3-phosphate dehydrogenase)
- PTMA (prothymosin alpha)
- COL1A1 (collagen type I alpha 1 chain)
- TOP2A (DNA topoisomerase II alpha)
- HSP90AA1 (heat shock protein 90 alpha family class A member 1)
- HSP90B1 (heat shock protein 90 beta family member 1)
- PABPC1 (poly(A) binding protein cytoplasmic 1)
- VIM (vimentin)
- RPS6 (ribosomal protein S6)
- NUCKS1 (nuclear casein kinase and cyclin dependent kinase substrate 1)
- DDX1 (DEAD-box helicase 1)
- H3-3B (H3.3 histone B)
- RPL35A (ribosomal protein L35a)
- HSPA5 (heat shock protein family A (Hsp70) member 5)
- RPLP1 (ribosomal protein lateral stalk subunit P1)
- RPL23 (ribosomal protein L23)
- RPL34 (ribosomal protein L34)
- RPS24 (ribosomal protein S24)
- NME2 (NME/NM23 nucleoside diphosphate kinase 2)
- CCNI (cyclin I)
- SMARCC1 (SWI/SNF related BAF chromatin remodeling complex subunit C1)
- GCC2 (GRIP and coiled-coil domain containing 2)
- B2M (beta-2-microglobulin)
- FTL (ferritin light chain)
- ARID4B (AT-rich interaction domain 4B)
- CD36 (CD36 molecule (CD36 blood group))
- GNAS (GNAS complex locus)
- TMSB10 (thymosin beta 10)
- ACTG1 (actin gamma 1)
- TPT1 (tumor protein, translationally-controlled 1)
- FMN1 (formin 1)
- PRRC2C (proline rich coiled-coil 2C)
- PDE3A (phosphodiesterase 3A)
- RPLP0 (ribosomal protein lateral stalk subunit P0)
- SCD (stearoyl-CoA desaturase)
- EIF1 (eukaryotic translation initiation factor 1)
- TRIB2 (tribbles pseudokinase 2)
- TBX2 (T-box transcription factor 2)
- CSNK1G1 (casein kinase 1 gamma 1)
- RPS19 (ribosomal protein S19)
- CALD1 (caldesmon 1)
- SCG2 (secretogranin II)
- RPL7A (ribosomal protein L7a)
- TLE4 (TLE family member 4, transcriptional corepressor)
- RPL19 (ribosomal protein L19)
- RAB7A (RAB7A, member RAS oncogene family)
- RPL27 (ribosomal protein L27)
- RPL26 (ribosomal protein L26)
- STAT1 (signal transducer and activator of transcription 1)
- CADM2 (cell adhesion molecule 2)
- RPL36A (ribosomal protein L36a)
- NAP1L1 (nucleosome assembly protein 1 like 1)
- ITGA1 (integrin subunit alpha 1)
- RPL32 (ribosomal protein L32)
- RPL37A (ribosomal protein L37a)
- TRA2A (transformer 2 alpha homolog)
- EIF2AK2 (eukaryotic translation initiation factor 2 alpha kinase 2)
- SLC8A1 (solute carrier family 8 member A1)
- SOX9 (SRY-box transcription factor 9)
- PNISR (PNN interacting serine and arginine rich protein)
- PARP14 (poly(ADP-ribose) polymerase family member 14)
- RPL8 (ribosomal protein L8)
- RACK1 (receptor for activated C kinase 1)
- HMGB2 (high mobility group box 2)
- RPL38 (ribosomal protein L38)
- RPS4X (ribosomal protein S4 X-linked)
- RNF145 (ring finger protein 145)
- CHD4 (chromodomain helicase DNA binding protein 4)
- LUC7L3 (LUC7 like 3 pre-mRNA splicing factor)
- IFI6 (interferon alpha inducible protein 6)
- YWHAB (tyrosine 3-monooxygenase/tryptophan 5-monooxygenase activation protein beta)
- WDR45B (WD repeat domain 45B)
- MARCKS (myristoylated alanine rich protein kinase C substrate)
- ARPC2 (actin related protein 2/3 complex subunit 2)
- DCAF7 (DDB1 and CUL4 associated factor 7)
- XPR1 (xenotropic and polytropic retrovirus receptor 1)
- LOC102724023 (glutamine amidotransferase class 1 domain containing 3B)
- RPS3 (ribosomal protein S3)
- DDIT4 (DNA damage inducible transcript 4)
- DDX5 (DEAD-box helicase 5)
- ANXA2 (annexin A2)
- YTHDF3 (YTH N6-methyladenosine RNA binding protein F3)
- CENPF (centromere protein F)
- ID1 (inhibitor of DNA binding 1)
- SUCO (SUN domain containing ossification factor)
- MX2 (MX dynamin like GTPase 2)
- MKLN1 (muskelin 1)
- RPL9 (ribosomal protein L9)
- RLF (RLF zinc finger)
- HAND2 (heart and neural crest derivatives expressed 2)
- HSPD1 (heat shock protein family D (Hsp60) member 1)
- TOX (thymocyte selection associated high mobility group box)
- ZFP36L1 (ZFP36 like 1 zinc finger CCCH-type)
- RARRES2 (retinoic acid receptor responder 2)
- HNRNPA2B1 (heterogeneous nuclear ribonucleoprotein A2/B1)
- CALM1 (calmodulin 1)
- HMGB1 (high mobility group box 1)
- SH3BP5 (SH3 domain binding protein 5)
- ARL6IP1 (ARL6 interacting reticulophagy regulator 1)
